Organism: Homo sapiens
Source: Enrichr library LINCS L1000 Chem Pert
Set type: genes differentially expressed after treatment with a drug or compound
Resource: https://clue.io/

Up-regulated or higher (88):
- ABCB6 (ATP binding cassette subfamily B member 6 (LAN blood group))
- ABCD3 (ATP binding cassette subfamily D member 3)
- ABHD2 (abhydrolase domain containing 2, acylglycerol lipase)
- ADAP1 (ArfGAP with dual PH domains 1)
- ADH5 (alcohol dehydrogenase 5 (class III), chi polypeptide)
- ADRA1A (adrenoceptor alpha 1A)
- ADRA2A (adrenoceptor alpha 2A)
- ADRA2B (adrenoceptor alpha 2B)
- ADRB3 (adrenoceptor beta 3)
- AHCYL2 (adenosylhomocysteinase like 2)
- AKAP1 (A-kinase anchoring protein 1)
- ANP32A (acidic nuclear phosphoprotein 32 family member A)
- AP1M2 (adaptor related protein complex 1 subunit mu 2)
- APOBEC3A (apolipoprotein B mRNA editing enzyme catalytic subunit 3A)
- ARFIP1 (ARF interacting protein 1)
- ARID5B (AT-rich interaction domain 5B)
- ASB4 (ankyrin repeat and SOCS box containing 4)
- ATG9A (autophagy related 9A)
- ATP13A1 (ATPase 13A1)
- ATP8A1 (ATPase phospholipid transporting 8A1)
- AURKA (aurora kinase A)
- B9D2 (B9 domain containing 2)
- BCAP29 (B cell receptor associated protein 29)
- BCL6 (BCL6 transcription repressor)
- BTBD2 (BTB domain containing 2)
- BTF3P11 (basic transcription factor 3 pseudogene 11)
- BUB1 (BUB1 mitotic checkpoint serine/threonine kinase)
- C11orf71 (chromosome 11 open reading frame 71)
- CACNG4 (calcium voltage-gated channel auxiliary subunit gamma 4)
- CACNG5 (calcium voltage-gated channel auxiliary subunit gamma 5)
- CCDC144A (coiled-coil domain containing 144A)
- CCDC59 (coiled-coil domain containing 59)
- CCDC91 (coiled-coil domain containing 91)
- CCHCR1 (coiled-coil alpha-helical rod protein 1)
- CEP72 (centrosomal protein 72)
- CNOT3 (CCR4-NOT transcription complex subunit 3)
- CNOT8 (CCR4-NOT transcription complex subunit 8)
- COL4A3 (collagen type IV alpha 3 chain)
- COLGALT2 (collagen beta(1-O)galactosyltransferase 2)
- COPZ2 (coat protein complex I subunit zeta 2)
- CREB3L1 (cAMP responsive element binding protein 3 like 1)
- CSF2RA (colony stimulating factor 2 receptor subunit alpha)
- CYTH1 (cytohesin 1)
- DACT1 (dishevelled binding antagonist of beta catenin 1)
- DNAJC6 (DnaJ heat shock protein family (Hsp40) member C6)
- EDA2R (ectodysplasin A2 receptor)
- EGOT (eosinophil granule ontogeny transcript)
- EHD2 (EH domain containing 2)
- ELOC (elongin C)
- EPS15 (epidermal growth factor receptor pathway substrate 15)
- ERG28 (ergosterol biosynthesis 28 homolog)
- FAM184A (family with sequence similarity 184 member A)
- FN1 (fibronectin 1)
- GLP2R (glucagon like peptide 2 receptor)
- GORASP2 (golgi reassembly stacking protein 2)
- GPER1 (G protein-coupled estrogen receptor 1)
- GULP1 (GULP PTB domain containing engulfment adaptor 1)
- H4C4 (H4 clustered histone 4)
- HNF1A (HNF1 homeobox A)
- HNF4A (hepatocyte nuclear factor 4 alpha)
- HNRNPH2 (heterogeneous nuclear ribonucleoprotein H2)
- HOXB8 (homeobox B8)
- HSPB1 (heat shock protein family B (small) member 1)
- IL16 (interleukin 16)
- IL4R (interleukin 4 receptor)
- ITGB4 (integrin subunit beta 4)
- ITIH3 (inter-alpha-trypsin inhibitor heavy chain 3)
- KLHL27 (kelch like family member 27)
- LAP3 (leucine aminopeptidase 3)
- LGI1 (leucine rich glioma inactivated 1)
- NOX1 (NADPH oxidase 1)
- NPHP4 (nephrocystin 4)
- NUDT7 (nudix hydrolase 7)
- PLA2G2E (phospholipase A2 group IIE)
- PLP2 (proteolipid protein 2)
- PLS1 (plastin 1)
- PLXNB2 (plexin B2)
- PRCP (prolylcarboxypeptidase)
- PRDX1 (peroxiredoxin 1)
- RETREG2 (reticulophagy regulator family member 2)
- SLC5A6 (solute carrier family 5 member 6)
- SMYD3 (SET and MYND domain containing 3)
- TIPARP (TCDD inducible poly(ADP-ribose) polymerase)
- TJP1 (tight junction protein 1)
- TRIM13 (tripartite motif containing 13)
- YRDC (yrdC N6-threonylcarbamoyltransferase domain containing)
- ZNF451 (zinc finger protein 451)
- ZNF586 (zinc finger protein 586)

Down-regulated or lower (69):
ABCA5, AGPAT4, AKT1, AMACR, ANGPT2, ARF6, ARHGAP35, ATP2A3, B3GALT1, BHLHE40, C6orf62, CARMIL1, CDC14B, CDHR1, CDK10, CDK16, CDKN2D, CEP135, CIZ1, CLDN7, COX7A2, CRB1, CYP3A43, DENND3, ECEL1,
EFCAB11, EIF1AX, ELAC2, EPAS1, FDFT1, FZR1, GABRP, GDPD5, GJA5, GOLGA2, GPRASP3, GRM1, GTF2E1, GYG2, GYS1, H2BC8, IGF1R, INAVA, IPO9, KCNJ12, KCNS3, LHCGR, LOC100508797, LPGAT1, LYRM1,
MAP2K4, MLN, MRPL15, NOS3, NPR2, OGDH, PPP2R5D, PROS1, RAC2, SERPINA6, SH3BP5, SULT1E1, SYK, UFM1, UGCG, XBP1, ZNF821, ZNF83, ZNF862

Gene list: CPC005 A549 6H-fluocinonide-10.0
